Organism: Homo sapiens
Source: Harmonizome dataset LINCS L1000 CMAP Chemical Perturbation Consensus Signatures
Set type: small molecule perturbation
Association: gene-small molecule associations by differential expression of gene following small molecule perturbation
Measurement: gene expression by L1000 assay

Increased expression (52):
YIF1B, KRT81, TMEM156, EREG, RGS20, AKR1B10, ADGRE1, SH2D3C, B4GALT6, GARRE1, ANKRD27, OPN3, CDK2AP1, PROP1, GPR12, CRCT1, BLVRB, OTOR, ASCC1, SLC25A30, SPTLC3, KLK13, KCNN1, DOCK5, SREBF1,
LTBP1, LDAH, GM2A, GAN, ADCYAP1R1, JAG1, S100A3, CDH2, NAMPT, ENOPH1, PSG4, CRNN, HAUS5, CHAT, NFKBIA, HHIPL2, NGRN, P4HA1, SLC18A3, SLC14A1, UPK1B, OR2J2, HTR6, PKD2, PSG2,
DHRS3, BRINP2

Decreased expression (68):
- NMT1 (N-myristoyltransferase 1)
- SH3BP5 (SH3 domain binding protein 5)
- ELP1 (elongator acetyltransferase complex subunit 1)
- PSMD10 (proteasome 26S subunit, non-ATPase 10)
- PSMB7 (proteasome 20S subunit beta 7)
- ARMCX5 (armadillo repeat containing X-linked 5)
- RAB11FIP2 (RAB11 family interacting protein 2)
- ECPAS (Ecm29 proteasome adaptor and scaffold)
- EDF1 (endothelial differentiation related factor 1)
- PROM1 (prominin 1)
- POLR1C (RNA polymerase I and III subunit C)
- AKAP8 (A-kinase anchoring protein 8)
- MRPS2 (mitochondrial ribosomal protein S2)
- THOC2 (THO complex subunit 2)
- ANAPC2 (anaphase promoting complex subunit 2)
- PSMD4 (proteasome 26S subunit ubiquitin receptor, non-ATPase 4)
- ASS1 (argininosuccinate synthase 1)
- RAD23B (RAD23 nucleotide excision repair protein B)
- CAMK1 (calcium/calmodulin dependent protein kinase I)
- RBM41 (RNA binding motif protein 41)
- CALML4 (calmodulin like 4)
- PGCKA1 (PDCD10 and GCKIII kinases associated 1)
- DMBT1 (deleted in malignant brain tumors 1)
- NPY5R (neuropeptide Y receptor Y5)
- CDC20 (cell division cycle 20)
- CDC14B (cell division cycle 14B)
- TOX3 (TOX high mobility group box family member 3)
- SLC35D2 (solute carrier family 35 member D2)
- ARPC5L (actin related protein 2/3 complex subunit 5 like)
- CSDE1 (cold shock domain containing E1)
- KHK (ketohexokinase)
- FAM32A (family with sequence similarity 32 member A)
- FBP1 (fructose-bisphosphatase 1)
- TMSB15A (thymosin beta 15A)
- MT1E (metallothionein 1E)
- ABITRAM (actin binding transcription modulator)
- IRF9 (interferon regulatory factor 9)
- LDHC (lactate dehydrogenase C)
- TMEM87A (transmembrane protein 87A)
- NELFB (negative elongation factor complex member B)
- BTK (Bruton tyrosine kinase)
- SLC13A3 (solute carrier family 13 member 3)
- STAG2 (STAG2 cohesin complex component)
- ASPSCR1 (ASPSCR1 tether for SLC2A4, UBX domain containing)
- SLC6A20 (solute carrier family 6 member 20)
- IFITM3 (interferon induced transmembrane protein 3)
- CANT1 (calcium activated nucleotidase 1)
- ELF5 (E74 like ETS transcription factor 5)
- MORC4 (MORC family CW-type zinc finger 4)
- NGDN (neuroguidin)
- TRIM36 (tripartite motif containing 36)
- DIAPH2 (diaphanous related formin 2)
- U2AF1 (U2 small nuclear RNA auxiliary factor 1)
- GALNT3 (polypeptide N-acetylgalactosaminyltransferase 3)
- IFITM1 (interferon induced transmembrane protein 1)
- TFF1 (trefoil factor 1)
- SELENBP1 (selenium binding protein 1)
- BSPRY (B-box and SPRY domain containing)
- ACVR2A (activin A receptor type 2A)
- SPTLC1 (serine palmitoyltransferase long chain base subunit 1)
- ACVR1B (activin A receptor type 1B)
- PDIA3 (protein disulfide isomerase family A member 3)
- BCL2L14 (BCL2 like 14)
- ZNF239 (zinc finger protein 239)
- TM9SF3 (transmembrane 9 superfamily member 3)
- TCN1 (transcobalamin 1)
- NOL8 (nucleolar protein 8)
- TSPAN8 (tetraspanin 8)

Gene list: BRD-K52643239
